TBC1D25
Homo sapiens, CM4AI KOLF21J CRISPRi Gene Perturbation Atlas, Harmonizome

Up-regulated genes (275):
AAK1, ABHD15, ACER1, ACKR5, ACRBP, ACTN4, AKR1C2, ALOX15B, ANKRD30B, ANKRD34A, ANKRD44, ANKRD55, ANXA8, APOBEC3G, ARFGAP3, ARHGEF38, ASB15, BDKRB1, BOLA2, BSX, BTBD16, C17orf107, C1orf232, C1QL4, C2CD4A,
C3orf80, C7orf57, C8orf89, CABP4, CACYBP, CALHM2, CALML6, CAMK2B, CAPRIN2, CARD16, CARHSP1, CBLIF, CBY2, CCDC102A, CCDC166, CCL2, CCL27, CCL5, CCN3, CCNB3, CCNI2, CCP110, CD48, CD68, CDHR5,
CDKN2B, CDR2, CELA3B, CES4A, CFAP107, CFAP20, CFAP52, CFB, CHML, CHRNG, CIMAP1D, CLDN16, CLEC4C, CNEP1R1, COMP, COX7B2, COXFA4L2, CPHXL2, CRYGA, CSNK2A2IP, CTNND1, CTSO, CYLD, CYP26B1, DACT3,
DBN1, DCDC1, DDC, DDX43, DEFB108B, DLX3, DNAAF1, DNAAF6, DRC5, DSG3, DUSP29, EFCAB12, EFCAB3, EIF3CL, EIF4G1, ELOA, ENDOU, ENTPD8, EPHB3, ERAP2, EYA4, F2, FADD, FAM110A, FAM90A26,
FASTKD3, FGF23, FIMP1, FMN2, FNDC11, FTL, GALR2, GARIN6, GCM2, GEM, GFRA3, GJC2, GLYATL1B, GNA11, GPD1, GPR107, GREM2, GRK1, GSC, GUCY2F, H2BC5, HCRTR2, HNRNPA1, HS3ST6, IL1R1,
IL24, IL31RA, IL5, IP6K3, IRX1, ISLR2, ITGAL, KCNA7, KGD4, KLHL34, KRT81, LAMP5, LAX1, LDHC, LGR5, LMX1A, LOC102724877, LOC107986837, LRRC42, LRRC53, LRRD1, LY6S, LY96, MAJIN, MARCOL,
MEOX1, MMP9, MTERF1, MTMR7, MYH13, MYO7A, MYOM2, NHERF1, NIPAL4, NKD1, NKX6-2, NLRP9, NOMO1, NPIPB8, NPPB, NR0B1, NRGN, NUPR1, NUS1, OIT3, OR14A2, OR2A42, OR5B2, ORC4, P2RY6,
PADI4, PDF, PEAK3, PHOSPHO2, PIGR, PIH1D2, PIWIL2, PLA2G1B, PLA2G4D, PLEK2, PMCH, PNLIPRP1, POPDC2, POTEF, PRELP, PROB1, PROC, PROP1, PRPH, PRSS33, PRSS36, PSG1, PSMB1, PTH1R, RAB7B,
RAMP3, RAPSN, RASSF10, RBM44, RGS4, RHOJ, RNF141, RNF227, RNPC3, RPA4, SCN10A, SECTM1, SFTA2, SIX1, SLC22A11, SLC26A9, SLC31A2, SLC35D2, SLC5A1, SLC6A3, SLITRK6, SMIM35, SMIM41, SMIM5, SOX30,
SPAAR, SPHKAP, SPMIP11, SPOCK2, SPRR2F, STMND1, SUN3, SURF4, SYT14, TAL2, TBC1D3L, TBX20, TCHH, TDRD10, TEX101, TF, TFEC, THTPA, TLR3, TLR6, TM4SF19, TMEM119, TMEM191C, TMEM40, TMEM86A,
TMIGD3, TP53INP2, TPH1, TTC29, VEGFD, VHL, VIT, WDR97, WNT2, WNT9A, WNT9B, WRAP73, YIPF7, ZAR1, ZG16B, ZKSCAN2, ZNF112, ZNF17, ZNF221, ZNF462, ZNF502, ZNF638, ZNF641, ZNF726, ZNHIT1
